Gene set: CPC010 MCF7 24H-t5715535-10.0
Species: Homo sapiens
Database: Enrichr library LINCS L1000 Chem Pert
Set type: genes differentially expressed after treatment with a drug or compound
Resource: https://clue.io/

Up-regulated or higher (24):
RPAP1, DTL, ASGR2, CDHR1, ADH5, DLEC1, USP14, ERLIN1, APBA1, ADCY2, GNAT1, H2AC11, TMEM267, CLN3, APBB2, BDH2, KLK13, DMWD, CASKIN2, ALDH3A2, AMDHD2, BRCA2, ABCC6, PTK2B

Down-regulated or lower (38):
- AKAP13 (A-kinase anchoring protein 13)
- ALG8 (ALG8 alpha-1,3-glucosyltransferase)
- ANK1 (ankyrin 1)
- ANKRA2 (ankyrin repeat family A member 2)
- ARPC2 (actin related protein 2/3 complex subunit 2)
- ATG9A (autophagy related 9A)
- BRD3OS (BRD3 opposite strand)
- CCHCR1 (coiled-coil alpha-helical rod protein 1)
- CHCHD7 (coiled-coil-helix-coiled-coil-helix domain containing 7)
- CNOT7 (CCR4-NOT transcription complex subunit 7)
- DNMT1 (DNA methyltransferase 1)
- DUSP3 (dual specificity phosphatase 3)
- DVL1 (dishevelled segment polarity protein 1)
- ESR1 (estrogen receptor 1)
- GAPDH (glyceraldehyde-3-phosphate dehydrogenase)
- HNRNPH2 (heterogeneous nuclear ribonucleoprotein H2)
- HTR3A (5-hydroxytryptamine receptor 3A)
- INO80B (INO80 complex subunit B)
- ITCH (itchy E3 ubiquitin protein ligase)
- KBTBD2 (kelch repeat and BTB domain containing 2)
- MLEC (malectin)
- MOG (myelin oligodendrocyte glycoprotein)
- NR2E3 (nuclear receptor subfamily 2 group E member 3)
- P2RY13 (purinergic receptor P2Y13)
- POP4 (POP4 ribonuclease P/MRP subunit)
- PPP1R7 (protein phosphatase 1 regulatory subunit 7)
- PRX (periaxin)
- PSORS1C2 (psoriasis susceptibility 1 candidate 2)
- PTMA (prothymosin alpha)
- PVALB (parvalbumin)
- PVR (PVR cell adhesion molecule)
- PYY (peptide YY)
- SFRP1 (secreted frizzled related protein 1)
- SOS2 (SOS Ras/Rho guanine nucleotide exchange factor 2)
- SPINK2 (serine peptidase inhibitor Kazal type 2)
- SRC (SRC proto-oncogene, non-receptor tyrosine kinase)
- WASHC3 (WASH complex subunit 3)
- ZKSCAN5 (zinc finger with KRAB and SCAN domains 5)
